Organism: Homo sapiens
Source: Harmonizome dataset Carcinogenome Chemical Perturbation Carcinogenicity Signatures
Set type: small molecule perturbation
Association: gene-small molecule perturbation associations by differential expression of gene following small molecule perturbation
Measurement: gene expression by L1000 assay

Increased expression (21):
CIAO3, PRR15L, PPARG, MYLK, ADGRE5, PLCB3, CBR3, ABHD6, ANO1, H2BC12, EVL, UBE2A, STX1A, WDR7, HEBP1, CASP10, SIRT3, ADRB2, APOL3, TERF2, S1PR4

Decreased expression (15):
PCNA, NT5DC2, CDKN1B, VAT1, CTNND1, SNX11, SLC7A5, PDLIM1, ANKRD10, ARID5B, RNF167, GRAMD4, PDCL3, WDR11, CUTA

Set: CRCGN012_HEPG2_24H:K21
3,8-dimethyl-3h-imidazo[4,5-f]quinoxalin-2-ylamine 4.92 um perturbation at 24 h in HEPG2 (Carcinogenome)
